# Markers Of Cuneate Nucleus In Myelencephalon PMID22996553

Organism: Homo sapiens
Source: Enrichr library HDSigDB Human 2021
Set type: gene signatures collected for Huntington's disease research
Resource: https://www.hdinhd.org/

Genes (11):
- CHRNA2 (cholinergic receptor nicotinic alpha 2 subunit)
- LHX2 (LIM homeobox 2)
- KCNA1 (potassium voltage-gated channel subfamily A member 1)
- EPN3 (epsin 3)
- HAPLN1 (hyaluronan and proteoglycan link protein 1)
- GABRD (gamma-aminobutyric acid type A receptor subunit delta)
- PVALB (parvalbumin)
- TTK (TTK protein kinase)
- CCDC68 (coiled-coil domain containing 68)
- AIM2 (absent in melanoma 2)
- ADM (adrenomedullin)

Study: PMID:22996553
